BG-1032
Homo sapiens, Enrichr library LINCS L1000 Chem Pert Consensus Sigs

Set type: genes differentially expressed after treatment with a drug or compound
Resource: https://maayanlab.cloud/sigcom-lincs/#/Download

Up-regulated or higher (250):
ABCA8, ABLIM1, ACAA2, ACKR3, ADGRF5, ADGRG6, ADGRL4, ADH1B, ADIPOQ, ADIRF, AKAP12, AKR1B1, ALB, ALCAM, ALDH1A3, ANG, ANGPTL2, ANXA1, AOC3, APOB, ARG2, ARHGAP29, ARHGEF2, ASPH, ASPN,
ATF3, ATP1B1, AXL, BLVRA, BST2, CARD10, CASP10, CAV1, CCNI, CD36, CD93, CDC42, CDCP1, CDH5, CDK1, CEP170, CFD, CHRDL1, CHST15, CLDN5, CLEC2B, CNIH4, COL11A1, COL4A5, COL4A6,
COL6A2, COLEC12, CP, CPS1, CRABP1, CRIP2, CRK, CRYBG1, CSRP1, CTNNB1, CXADR, CXCL12, CXCL14, CXCR4, DDIT4, DDX3X, DEFA5, DEFA6, DEGS1, DNAJB6, DOCK4, DPYD, EFEMP1, EFNA1, EIF2S3,
EIF5A, ELK3, ELMO1, EMCN, ENO2, EPHA3, F2R, F2RL1, FABP4, FABP5, FAM13A, FGFR1, FHL1, FHL2, FN1, FOLR1, FRZB, FSD1, FSTL1, FUT8, FZD6, GBP2, GDF15, GLRX, GNAS,
GNG11, GPC3, GPC4, GPRC5A, GPX3, GRB10, GRK5, HBB, HMG20B, HMGA1, HMOX1, HNRNPH1, HSD17B6, HSPB1, ID1, ID3, IER3, IFI16, IGF2BP3, IGFBP6, ISG15, ITIH5, JCHAIN, KCNS3, KDR,
KRT18, KRT7, KRT8, LAMB1, LDB2, LGALS3BP, LIMCH1, LIPG, LMCD1, LOXL2, LXN, MAFB, MAOA, MCAM, MFNG, MLPH, MMD, MME, MMP11, MN1, MPDZ, MSN, MT1E, MT1F, MT1G,
MT1H, MT1HL1, MT1X, MT2A, MTA1, MYH11, MZB1, NELL2, NES, NMU, NOTCH1, NR2F1, NRP1, NUAK1, NUCKS1, NVL, OLFM4, OLFML2A, PALLD, PCLAF, PDGFC, PDK4, PFKFB3, PGF, PHGDH,
PHLDA1, PLA2G2A, PLIN1, PLN, PLS3, PLXND1, PMP22, PODXL, POU2AF1, PPL, PPP1R1A, PRDX4, PRKAR2B, PYGL, RAD23B, RAP1GAP, RAP2B, RBM3, RCN1, REG1A, REG1B, REG3A, RGCC, RGS2, RIMS3,
SALL1, SCD, SCNN1A, SDC1, SERPINB1, SERPINB9, SERPING1, SFPQ, SFRP1, SH3BGRL, SHMT1, SHOX2, SINHCAF, SLC1A1, SLC2A3, SLC35F2, SLC38A2, SLCO4A1, SMC1A, SNCA, SORBS1, SORBS3, SPP1, STC1, STK26,
SVIL, SYNM, TEK, TFAP2C, TFPI, TFPI2, TGFBI, TGM2, TIAM1, TIE1, TIPARP, TM4SF1, TMEM45A, TNC, TNNC1, TNNT1, TNS3, TPD52, TSC22D2, TSPAN4, TUBB6, UBQLN2, VGLL4, VWF, ZMYM2

Down-regulated or lower (245):
DMD, IK, STUB1, BCL2A1, CDC25A, TOMM34, POLR3F, RUBCNL, PDPK1, NCK1, RPP40, NPL, REV3L, RETREG2, ZNF302, S100A8, PURA, POSTN, TMEM147, PLEKHJ1, ATP6V1D, NDUFS3, ALDH5A1, IL1B, SLC24A3,
TRAPPC2L, STOML1, BBOF1, CETN2, TLR4, CD44, SEH1L, PLA2G15, STAR, HSD17B10, PAEP, LAMP5, PSMG2, HMGCS2, ABCF3, HLA-DQA1, CYB5R2, IPO13, CYC1, PLA2G7, GRB2, CXCL3, CSTA, ADAM28, CSPP1,
EDF1, ASTN2, ARFGAP2, PGBD5, TMEM258, DCTN3, EIF1AY, OXTR, RBL2, PPIF, GRN, SMYD2, SPAG6, NPY, MAP7, NUP85, DLK1, NUP88, AVEN, BCAT1, ABCC4, CLTA, DKK1, UBL3, MAP3K5,
FN3KRP, TENT5A, TRPM3, PIGT, SPIB, SFN, CX3CR1, FUCA1, GALNT3, TRIM44, ADD3, ADAT1, SNAP25, STOML2, FTH1, CDK7, SLC44A4, PWP2, LIN37, KCTD12, CHODL, AQP8, RNMT, HDGFL3, ATP6V1G1,
NPR2, MMP12, SLC47A1, CRISP3, ENPP2, PYGB, TMEM231, CSF2RB, TBC1D12, MRPS2, MAP1A, WSB2, MICAL2, PIN1, TSEN2, MYCBP, RAB40B, IL20RA, HRAS, NME5, SLC27A2, TESC, PMPCA, MAP4K3, TMEM176A,
NBPF10, TMX2, DRC9, LTF, KIF3A, GCLC, CCND3, CLDN10, ANKRD27, CIAO1, BAD, EIF3G, ADGRA3, DNAAF1, PTGDS, CST7, TP53BP1, CPD, NOP16, KRT5, UGCG, SOD2, OXA1L, TKTL1, TUFM,
SLC22A4, RUVBL2, UQCRQ, EIF3K, WT1, YIF1A, SORL1, AUTS2, TLE4, NR1H2, MED24, CCDC170, CANT1, VCAM1, COPE, CDH2, MRPL39, CSNK2B, CPB1, COL3A1, PPP1CA, RIC8A, JAK1, NAAA, PHKG2,
SCGB2A2, SLC35D1, PEX11B, TSPAN1, CHL1, SPATS2L, NEFM, MEA1, LCMT1, SNRNP25, ZNF415, BCL11A, DRAP1, SPA17, GLB1L2, CLU, ACTA2, RUNDC3B, DPP8, NRIP3, IL7, AHCYL2, MSMB, PRPF18, TSPYL5,
NECAP1, ERGIC3, PUF60, TMEM176B, S100A9, PTDSS1, PSMD8, SLC61A1, ACAT2, MCOLN1, SLC46A3, PIP5K1B, SF3B2, CRNKL1, GRB7, IQCK, ZNF586, PEX6, HS3ST1, AQP4, DPH2, ARHGAP1, DSP, CYTH2, PGAP3,
BAG1, DDX21, ELP1, ZNF573, MRPS12, COX11, UPK1B, PDCD5, NDUFV1, NFKBIB, PMM1, LRRC59, EMX2, NELFE, ARHGAP26, RELB, RNF14, MEIS1, SCRG1, MATN2
